Gene list: LDAH
Organism: Homo sapiens
Source: Harmonizome dataset CM4AI KOLF21J CRISPRi Gene Perturbation Atlas
Set type: gene perturbation
Association: gene-gene perturbation associations by differential expression of gene A following perturbation of gene B
Measurement: gene expression by RNA-seq
lipid droplet associated hydrolase.  (NCBI Entrez Gene Database, 60526)

Increased expression (246):
SPMIP10, DGAT2, WDR93, CSMD3, CRLF2, PAX6, OTOA, ATP5MGL, IDO2, STAB1, CX3CL1, CRYBA1, SLC35G5, BIN2, ANPEP, ERAS, TSSK6, ACSS1, ZNF70, ERVW-1, OPTC, FLI1, TEX29, GPR83, PRDM16,
MPL, BHMT2, SYT15, C1orf141, B3GNT3, LTF, TINAG, EDDM3A, KCNE4, CPB2, TTLL2, VSIG2, HIGD1C, SPRR2A, WFDC11, GHRH, DCST1, GPRASP1, LOXL4, DKK2, POPDC2, SPRR2F, SPRR2G, SP9, ACY3,
IMPG2, NPB, MYL3, SPATA25, SMLR1, FIMP1, DDX53, OSTN, PCDHA7, GGTLC1, VIT, ZNF492, ROBO4, PI16, AMBP, OR7C1, BSND, TXLNB, OR11H4, OR2A1, OAS2, MAP1LC3C, FAM187B, SLC6A18, GABRB2,
SELPLG, NAPSA, CYP2E1, NCMAP, TPTE, ZNF560, PLB1, LILRB3, SIGLEC7, TUBB8, ALG10B, ANKRD34A, TIMD4, GSTM5, AZGP1, TNFRSF6B, TRIM15, SH3TC1, GLUD2, NCF4, CCR4, KRT20, PCDHGB3, PABPC1L2A, GPR17,
SULT2A1, CATIP, TEX12, CHRNA1, TBX1, ZC3H11D, VSIG8, H2BW1, B4GALNT2, LRRK2, AJM1, CYP26B1, CLEC4G, HUS1B, ALDH3B2, FIBIN, ENTPD3, ANKRD40CL, HELT, DHH, GPR68, PENK, LAMB4, FAM151A, CNR2,
CXorf58, SPATA31G1, COXFA4L2, GOLGA8J, MZB1, NOTCH2NLB, SMIM35, OR13G1, CTSS, F13B, IBSP, DND1, TMPPE, MOS, MYH7B, PFN4, DNAJB13, CCDC198, DNAH8, FGF17, MMP3, FUT6, SLITRK1, EPX, POU3F2,
MC5R, ALOX15B, TRIM26, OR56B4, RHAG, GPRC5D, KCNK15, PF4V1, SPI1, RGPD5, C10orf90, VN1R5, CCER2, TRPM5, IER5L, TCF21, TMEM132E, KCNK4, PTH1R, MR1, MT3, ZNF703, EDN3, DQX1, DEPP1,
MYF6, CCDC150, PLA2G4E, KRT17, PHOSPHO1, PMP2, HBG2, APOF, DUSP26, PRM1, PLXDC1, SPATA13, ETFBKMT, NCF2, RAPH1, CADM3, SLC39A11, PRMT7, PDE2A, PTGR2, SRM, MYOM3, CXCL1, SMARCAL1, RINL,
CFAP57, FOXRED1, ATF5, FRMPD1, CCDC39, PLA2G2A, RBM34, OR52A5, IPPK, TLDC2, RPS15A, CDH1, ZIK1, SERF2, MAD1L1, ZNF75D, CCDC149, GTF3C2, LGALS1, FUBP3, UBE2L3, MYO3B, TAC1, ZNF286A, FLOT1,
NUDC, ZNF580, PRPF19, INTS10, MEGF6, CXXC1, MPP2, SMIM10L1, NACC2, SLFN12, POU5F1B, MYH10, NUAK1, SLC25A38, USP51, VPS29, NEK4, DYNLT3, CMSS1, PLCB3, RNF2

Decreased expression (123):
- DNAJC28 (DnaJ heat shock protein family (Hsp40) member C28)
- CNBD2 (cyclic nucleotide binding domain containing 2)
- LDAH (lipid droplet associated hydrolase)
- ARG1 (arginase 1)
- BHMT (betaine--homocysteine S-methyltransferase)
- KIAA2012 (KIAA2012)
- HLA-DQB1 (major histocompatibility complex, class II, DQ beta 1)
- CLPSL1 (colipase like 1)
- CLNK (cytokine dependent hematopoietic cell linker)
- CHTF8 (chromosome transmission fidelity factor 8)
- ITPRID1 (ITPR interacting domain containing 1)
- BANK1 (B cell scaffold protein with ankyrin repeats 1)
- GNA15 (G protein subunit alpha 15)
- PLSCR2 (phospholipid scramblase 2)
- SLC14A1 (solute carrier family 14 member 1 (Kidd blood group))
- DNAH12 (dynein axonemal heavy chain 12)
- BMP8B (bone morphogenetic protein 8b)
- PCDHGA12 (protocadherin gamma subfamily A, 12)
- PHETA2 (PH domain containing endocytic trafficking adaptor 2)
- RAMAC (RNA guanine-7 methyltransferase activating subunit)
- GPAT3 (glycerol-3-phosphate acyltransferase 3)
- ACSL5 (acyl-CoA synthetase long chain family member 5)
- ZNF436 (zinc finger protein 436)
- TMEM229A (transmembrane protein 229A)
- SCN2A (sodium voltage-gated channel alpha subunit 2)
- SLC46A2 (solute carrier family 46 member 2)
- PLIN4 (perilipin 4)
- TRIM73 (tripartite motif containing 73)
- VCX (variable charge X-linked)
- SLC22A6 (solute carrier family 22 member 6)
- ADGRA3 (adhesion G protein-coupled receptor A3)
- MAP3K19 (mitogen-activated protein kinase kinase kinase 19)
- TCAP (titin-cap)
- ST6GAL2 (ST6 beta-galactoside alpha-2,6-sialyltransferase 2)
- FAM209B (family with sequence similarity 209 member B)
- KLC4 (kinesin light chain 4)
- CISH (cytokine inducible SH2 containing protein)
- MMAA (metabolism of cobalamin associated A)
- UPK1A (uroplakin 1A)
- GSDMA (gasdermin A)
- BUB1B-PAK6 (BUB1B-PAK6 readthrough)
- BCHE (butyrylcholinesterase)
- IQCK (IQ motif containing K)
- ATP2B1 (ATPase plasma membrane Ca2+ transporting 1)
- AXL (AXL receptor tyrosine kinase)
- KLF7 (KLF transcription factor 7)
- ANKRD17 (ankyrin repeat domain 17)
- SSUH2 (ssu-2 homolog)
- NHLH2 (nescient helix-loop-helix 2)
- ARHGAP9 (Rho GTPase activating protein 9)
- PUS10 (pseudouridine synthase 10)
- ROMO1 (reactive oxygen species modulator 1)
- GDPD5 (glycerophosphodiester phosphodiesterase domain containing 5)
- NXNL2 (nucleoredoxin like 2)
- LRRC59 (leucine rich repeat containing 59)
- CYP19A1 (cytochrome P450 family 19 subfamily A member 1)
- ZDHHC9 (zDHHC palmitoyltransferase 9)
- AK3 (adenylate kinase 3)
- GMFB (glia maturation factor beta)
- BCL10 (BCL10 immune signaling adaptor)
- SPTLC3 (serine palmitoyltransferase long chain base subunit 3)
- CFAP96 (cilia and flagella associated protein 96)
- GPER1 (G protein-coupled estrogen receptor 1)
- NOC3L (NOC3 like DNA replication regulator)
- UTF1 (undifferentiated embryonic cell transcription factor 1)
- ABHD17A (abhydrolase domain containing 17A, depalmitoylase)
- BAP1 (BRCA1 associated deubiquitinase 1)
- KIF24 (kinesin family member 24)
- JMJD6 (jumonji domain containing 6, arginine demethylase and lysine hydroxylase)
- ACP6 (acid phosphatase 6, lysophosphatidic)
- PANK3 (pantothenate kinase 3)
- HDAC10 (histone deacetylase 10)
- FAM43A (family with sequence similarity 43 member A)
- NRAS (NRAS proto-oncogene, GTPase)
- GPM6A (glycoprotein M6A)
- PHIP (PHIP subunit of CUL4-Ring ligase complex)
- ARHGEF37 (Rho guanine nucleotide exchange factor 37)
- ZNF746 (zinc finger protein 746)
- INSIG1 (insulin induced gene 1)
- SLC52A2 (solute carrier family 52 member 2)
- KLHL42 (kelch like family member 42)
- TSPAN3 (tetraspanin 3)
- BARD1 (BRCA1 associated RING domain 1)
- APOBEC3F (apolipoprotein B mRNA editing enzyme catalytic subunit 3F)
- PPARA (peroxisome proliferator activated receptor alpha)
- SLC16A12 (solute carrier family 16 member 12)
- PPP2R2D (protein phosphatase 2 regulatory subunit Bdelta)
- RNF207 (ring finger protein 207)
- MANBAL (mannosidase beta like)
- ATP6V1B2 (ATPase H+ transporting V1 subunit B2)
- ZNF83 (zinc finger protein 83)
- DHRS3 (dehydrogenase/reductase 3)
- MROH7 (maestro heat like repeat family member 7)
- RGPD6 (RANBP2 like and GRIP domain containing 6)
- NYAP1 (neuronal tyrosine phosphorylated phosphoinositide-3-kinase adaptor 1)
- DHFR2 (dihydrofolate reductase 2)
- ADGRL3 (adhesion G protein-coupled receptor L3)
- AP5Z1 (adaptor related protein complex 5 subunit zeta 1)
- HSD17B7 (hydroxysteroid 17-beta dehydrogenase 7)
- CCDC25 (coiled-coil domain containing 25)
- SHARPIN (SHANK associated RH domain interactor)
- PCSK6 (proprotein convertase subtilisin/kexin type 6)
- LRIG2 (leucine rich repeats and immunoglobulin like domains 2)
- ANKHD1 (ankyrin repeat and KH domain containing 1)
- YIPF6 (Yip1 domain family member 6)
- GALK1 (galactokinase 1)
- APP-DT (APP divergent transcript)
- ACP3 (acid phosphatase 3)
- COL28A1 (collagen type XXVIII alpha 1 chain)
- TMEM115 (transmembrane protein 115)
- CHST13 (carbohydrate sulfotransferase 13)
- CACNG5 (calcium voltage-gated channel auxiliary subunit gamma 5)
- LEAP2 (liver enriched antimicrobial peptide 2)
- GNA11 (G protein subunit alpha 11)
- ZNF239 (zinc finger protein 239)
- BOK (BCL2 family apoptosis regulator BOK)
- CALU (calumenin)
- CTNNA1 (catenin alpha 1)
- CLN6 (CLN6 transmembrane ER protein)
- CELF4 (CUGBP Elav-like family member 4)
- NXPH1 (neurexophilin 1)
- SRRM1 (serine and arginine repetitive matrix 1)
- TMEM203 (transmembrane protein 203)
